Gene list: RAB13
Species: Homo sapiens
Database: Harmonizome dataset CM4AI KOLF21J CRISPRi Gene Perturbation Atlas
Description: RAB13, member RAS oncogene family. This gene is a member of the Rab family of small G proteins and plays a role in regulating membrane trafficking between trans-Golgi network (TGN) and recycling endosomes (RE). The encoded protein is involved in the assembly of tight junctions, which are components of the apical junctional complex (AJC) of epithelial cells. The AJC plays a role in forming a barrier between luminal contents and the underlying tissue. Additional functions associated with the protein include endocytic recycling of occludin, regulation of epithelial cell scattering, neuronal regeneration and regulation of neurite outgrowth. Alternately spliced transcript variants have been observed for this gene. A pseudogene associated with this gene is located on chromosome 12. [provided by RefSeq, Jan 2013] (NCBI Entrez Gene Database, 5872)
Set type: gene perturbation
Association: gene-gene perturbation associations by differential expression of gene A following perturbation of gene B
Measurement: gene expression by RNA-seq

Increased expression (267):
OR2A7, CARD18, OR52H1, LIPH, GNLY, ENTHD1, ANKRD22, TMEM176A, SLC35G6, TM4SF1, GPR151, SOX18, DNAJC5B, AGTR1, SPSB1, GRXCR1, FPR2, TBX20, RAET1E, P2RY6, MBL2, NTRK2, NTRK1, HRH1, RNF17,
TCHH, TM4SF20, LACTBL1, B3GNT6, ATOH1, SPX, CSNK2A3, ITIH3, THEMIS, CHRNA10, SLC10A6, FAM81B, TSSK1B, CELA1, UMODL1, OR10A2, OSR2, SKOR1, DMRTC1B, SSTR3, GPR26, PECAM1, ARHGEF15, NDUFA3, THRSP,
NOTUM, MMRN1, CD300LG, CATSPERH, ALDOB, C3AR1, GPR35, VN1R1, VN1R2, ACER1, HOXC13, OTOR, TBC1D3L, CYLC1, TMEM40, ERVW-1, SEPTIN14, SPATA31F3, EPCIP, CIMIP7, SMIM32, PPIAP39, GARIN1A, PLAAT2, PLAAT4,
SLF2, ANGPTL8, SQOR, ASB4, LY6H, TLR7, OVOL3, KCNAB1, MEOX1, DAO, CCR6, EDAR, TRIM67, VIT, DMP1, PTPRC, TLR8, SLC45A2, GATA5, OR7D2, LEKR1, OSTN, DYNAP, LRRC72, FGFBP1,
GLIPR1L2, PRR4, PIWIL1, CFAP45, KLHL33, MORN5, KCNA6, CSF1R, RBBP8NL, EDN2, PTGDR, SUPT20HL1, LIMS3, EPX, CMPK2, GPR62, SUPT20HL2, MST1, SERPINB8, KLK6, POTEE, PRSS57, PSG8, CHRNA1, GAL3ST2,
ITGA11, SEMG1, HBE1, IGFBP1, CT55, CTXN2, MBOAT4, C17orf107, SLC13A1, PYHIN1, BLID, OR56A4, ERMN, KRT14, CLDN34, POF1B, DKK1, SLC6A12, KISS1, CXCR5, C17orf78, NPHS2, GGN, POPDC2, ZNF831,
FOXN1, CCDC178, CFH, KIF12, ODF4, CDK20, ASCL2, HPGDS, ZPLD1, ATP6V0D2, ESPNL, DQX1, CRYBB2, PRDM9, NELL1, BPIFC, MEGF10-DT, PCDHGB5, CASQ2, TAS2R40, GPR149, PGM5, SLC47A2, PCDHGA9, IPCEF1,
SAMD10, MARCHF7, SLC2A4RG, FAM3A, CACNA1A, ATP6V1C2, BPGM, GSTO2, ZNF792, NCAPH, LGALS7B, CATSPERT, LRRIQ4, TEKTIP1, H2BC8, PCDHGA7, LCP1, ATP6V0A4, RAG2, SLC6A3, PTX3, WNT3, UNC13A, C1orf56, GRM4,
EIF2AK2, NCOA6, TRAF3, MMD, RTL8B, PDGFRA, DPEP3, GFRA2, POP1, FAM241A, HYOU1, UBAC1, UBE2G1, CRAT, CEP55, OTX2, TRIM21, MYLK3, SEPHS1, CCDC88C, UBE2U, CCNI, TMEM200C, COL4A6, LRP2BP,
AHSG, EFCC1, GIP, TNFSF9, NOX3, DGKH, GDAP2, TMEM253, MAP3K2, CENPT, NHLRC3, MAPRE2, UNC13B, RMDN2, TTC39B, SIDT2, ATP7A, UBE2J2, PSRC1, PRR16, GTSE1, IFT80, MLEC, GARNL3, UBAP2,
ENTREP2, PPP6R1, RPL13A, CCDC172, ZBTB8A, TRNAU1AP, SPATA32, CDCA5, TIMM23, MYO1E, ZNF574, AP5M1, CDK10, CGRRF1, GNAS, PPP1R15A, FXN

Decreased expression (147):
- ITGAL (integrin subunit alpha L)
- NRSN1 (neurensin 1)
- AMBP (alpha-1-microglobulin/bikunin precursor)
- AXDND1 (axonemal dynein light chain domain containing 1)
- ALX4 (ALX homeobox 4)
- AQP3 (aquaporin 3 (Gill blood group))
- MSX1 (msh homeobox 1)
- MIA (MIA SH3 domain containing)
- CDC20B (cell division cycle 20B)
- OR9H1 (olfactory receptor family 9 subfamily H member 1 (gene/pseudogene))
- AKR1B15 (aldo-keto reductase family 1 member B15)
- TMPRSS7 (transmembrane serine protease 7)
- IFIT1B (interferon induced protein with tetratricopeptide repeats 1B)
- APOB (apolipoprotein B)
- SERPIND1 (serpin family D member 1)
- CACNG2 (calcium voltage-gated channel auxiliary subunit gamma 2)
- ZNF441 (zinc finger protein 441)
- CNTFR (ciliary neurotrophic factor receptor)
- NXPE1 (neurexophilin and PC-esterase domain family member 1)
- TREH (trehalase)
- PRSS50 (serine protease 50)
- GJC2 (gap junction protein gamma 2)
- SPMIP10 (sperm microtubule inner protein 10)
- SMIM47 (small integral membrane protein 47)
- CFAP276 (cilia and flagella associated protein 276)
- C6orf58 (chromosome 6 open reading frame 58)
- AKR7L (aldo-keto reductase family 7 like (gene/pseudogene))
- CATSPERZ (catsper channel auxiliary subunit zeta)
- ERFE (erythroferrone)
- SPDYE2B (speedy/RINGO cell cycle regulator family member E2B)
- CCDC13 (coiled-coil domain containing 13)
- CLCF1 (cardiotrophin like cytokine factor 1)
- OR2A25 (olfactory receptor family 2 subfamily A member 25)
- SMOC1 (SPARC related modular calcium binding 1)
- PRRX1 (paired related homeobox 1)
- SVOP (SV2 related protein)
- SLCO2B1 (solute carrier organic anion transporter family member 2B1)
- PRLR (prolactin receptor)
- ADAMTS15 (ADAM metallopeptidase with thrombospondin type 1 motif 15)
- CASP8 (caspase 8)
- PPFIA4 (PPFI scaffold protein A4)
- NDNF (neuron derived neurotrophic factor)
- OSER1 (oxidative stress responsive serine rich 1)
- KCNH5 (potassium voltage-gated channel subfamily H member 5)
- ICAM1 (intercellular adhesion molecule 1)
- ARMCX6 (armadillo repeat containing X-linked 6)
- MYO15A (myosin XVA)
- FCHO1 (FCH and mu domain containing endocytic adaptor 1)
- DHFR2 (dihydrofolate reductase 2)
- KALRN (kalirin RhoGEF kinase)
- LRRC75B (leucine rich repeat containing 75B)
- CDH9 (cadherin 9)
- INO80B (INO80 complex subunit B)
- NTAQ1 (N-terminal glutamine amidase 1)
- KCNJ3 (potassium inwardly rectifying channel subfamily J member 3)
- CD86 (CD86 molecule)
- CDH15 (cadherin 15)
- PRRT4 (proline rich transmembrane protein 4)
- ETFBKMT (electron transfer flavoprotein subunit beta lysine methyltransferase)
- NUDT14 (nudix hydrolase 14)
- INHBE (inhibin subunit beta E)
- B3GNT9 (UDP-GlcNAc:betaGal beta-1,3-N-acetylglucosaminyltransferase 9)
- C6orf163 (chromosome 6 open reading frame 163)
- MST1R (macrophage stimulating 1 receptor)
- RAB13 (RAB13, member RAS oncogene family)
- PEX1 (peroxisomal biogenesis factor 1)
- TMEM190 (transmembrane protein 190)
- MOAP1 (modulator of apoptosis 1)
- KCNH6 (potassium voltage-gated channel subfamily H member 6)
- LRRC3B (leucine rich repeat containing 3B)
- RNF7 (ring finger protein 7)
- AP3M1 (adaptor related protein complex 3 subunit mu 1)
- PHF19 (PHD finger protein 19)
- HERPUD2 (HERPUD family member 2)
- ANG (angiogenin)
- PIGP (phosphatidylinositol glycan anchor biosynthesis class P)
- MTHFS (methenyltetrahydrofolate synthetase)
- PEBP1 (phosphatidylethanolamine binding protein 1)
- SOX4 (SRY-box transcription factor 4)
- GREB1 (growth regulating estrogen receptor binding 1)
- H4C2 (H4 clustered histone 2)
- PSD4 (pleckstrin and Sec7 domain containing 4)
- FAM222A (family with sequence similarity 222 member A)
- DUSP5 (dual specificity phosphatase 5)
- FKBP8 (FKBP prolyl isomerase 8)
- NETO2 (neuropilin and tolloid like 2)
- RALGAPA2 (Ral GTPase activating protein catalytic subunit alpha 2)
- AMH (anti-Mullerian hormone)
- SYCE1L (synaptonemal complex central element protein 1 like)
- JADE1 (jade family PHD finger 1)
- HNRNPLL (heterogeneous nuclear ribonucleoprotein L like)
- RRP1 (ribosomal RNA processing 1)
- ADAM19 (ADAM metallopeptidase domain 19)
- UQCRB (ubiquinol-cytochrome c reductase binding protein)
- MTRR (5-methyltetrahydrofolate-homocysteine methyltransferase reductase)
- ABCC4 (ATP binding cassette subfamily C member 4 (PEL blood group))
- MATN2 (matrilin 2)
- NDUFA12 (NADH:ubiquinone oxidoreductase subunit A12)
- HEBP1 (heme binding protein 1)
- ODC1 (ornithine decarboxylase 1)
- MYRIP (myosin VIIA and Rab interacting protein)
- CTXN1 (cortexin 1)
- AP1G1 (adaptor related protein complex 1 subunit gamma 1)
- CDHR1 (cadherin related family member 1)
- DDAH1 (dimethylarginine dimethylaminohydrolase 1)
- STOML1 (stomatin like 1)
- EBI3 (Epstein-Barr virus induced 3)
- PANO1 (proapoptotic nucleolar protein 1)
- SRI (sorcin)
- FAM185A (family with sequence similarity 185 member A)
- PUM1 (pumilio RNA binding family member 1)
- PAMR1 (peptidase domain containing associated with muscle regeneration 1)
- TMEM38A (transmembrane protein 38A)
- BCL7B (BAF chromatin remodeling complex subunit BCL7B)
- PANK2 (pantothenate kinase 2)
- ACTC1 (actin alpha cardiac muscle 1)
- MKKS (MKKS centrosomal shuttling protein)
- PPP1R3D (protein phosphatase 1 regulatory subunit 3D)
- INPP5K (inositol polyphosphate-5-phosphatase K)
- CNOT11 (CCR4-NOT transcription complex subunit 11)
- FLOT2 (flotillin 2)
- SLFN12 (schlafen family member 12)
- PSMB2 (proteasome 20S subunit beta 2)
- ABCA2 (ATP binding cassette subfamily A member 2)
- ZNF808 (zinc finger protein 808)
- NCKIPSD (NCK interacting protein with SH3 domain)
- CNMD (chondromodulin)
- WDR75 (WD repeat domain 75)
- PRSS8 (serine protease 8)
- ZNF302 (zinc finger protein 302)
- NEIL2 (nei like DNA glycosylase 2)
- DYNC2LI1 (dynein cytoplasmic 2 light intermediate chain 1)
- COIL (coilin)
- POT1 (protection of telomeres 1)
- CHD8 (chromodomain helicase DNA binding protein 8)
- TNC (tenascin C)
- CBX4 (chromobox 4)
- PLCE1 (phospholipase C epsilon 1)
- TRIOBP (TRIO and F-actin binding protein)
- MFAP3L (microfibril associated protein 3 like)
- AKT1S1 (AKT1 substrate 1)
- FASTKD1 (FASTK mitochondrial RNA regulator 1)
- PHLDB3 (pleckstrin homology like domain family B member 3)
- WDR76 (WD repeat domain 76)
- EEF1E1 (eukaryotic translation elongation factor 1 epsilon 1)
- PPP4R3B (protein phosphatase 4 regulatory subunit 3B)
- RRAGC (Ras related GTP binding C)
